CPC004 HT29 6H-sb 216641 hydrochloride-10.0
Homo sapiens, Enrichr library LINCS L1000 Chem Pert

Set type: genes differentially expressed after treatment with a drug or compound
Resource: https://clue.io/

Up-regulated or higher (18):
DHRS2, DENR, CRISP1, POU5F1P4, DLGAP4, AP1S2, NOTCH1, PRKAR1A, CBFA2T2, FN1, NAXD, BATF, CASP10, DSG2, NRSN2, GGA2, CHRNG, EP400

Down-regulated or lower (11):
AMDHD2, CACNA1I, CAPN10, FASTKD5, HTR5A, HYAL4, ID3, ITGA4, NRG1, P2RY13, SYNRG
